Organism: Mus musculus
Source: Enrichr library SysMyo Muscle Gene Sets
Set type: genes differentially expressed in disease samples or models against controls
Resource: http://sys-myo.rhcloud.com/

Up-regulated or higher (104):
- Aamp (angio-associated migratory protein)
- Adcy9 (adenylate cyclase 9)
- Adrb2 (adrenergic receptor, beta 2)
- AIM1
- Akap8l (A kinase anchor protein 8-like)
- Aldh1a1 (aldehyde dehydrogenase family 1, subfamily A1)
- Ankrd40 (ankyrin repeat domain 40)
- Bckdha (branched chain ketoacid dehydrogenase E1, alpha polypeptide)
- Birc2 (baculoviral IAP repeat-containing 2)
- Btg2 (BTG anti-proliferation factor 2)
- Ccdc50 (coiled-coil domain containing 50)
- Ccdc80 (coiled-coil domain containing 80)
- Ccndbp1 (cyclin D-type binding-protein 1)
- Ccng2 (cyclin G2)
- Cdkn1a (cyclin dependent kinase inhibitor 1A)
- Clk1 (CDC-like kinase 1)
- Crebrf (CREB3 regulatory factor)
- Cst3 (cystatin C)
- Ctsa (cathepsin A)
- Cxcr4 (C-X-C motif chemokine receptor 4)
- Ddit4 (DNA-damage-inducible transcript 4)
- Dgka (diacylglycerol kinase, alpha)
- Dipk2a (divergent protein kinase domain 2A)
- Dpp7 (dipeptidylpeptidase 7)
- Ephx1 (epoxide hydrolase 1, microsomal)
- Ergic3 (ERGIC and golgi 3)
- Ezh1 (enhancer of zeste 1 polycomb repressive complex 2 subunit)
- Fbxl3 (F-box and leucine-rich repeat protein 3)
- Fos (Fos proto-oncogene, AP-1 transcription factor subunit)
- Gabarap (gamma-aminobutyric acid receptor associated protein)
- Glrb (glycine receptor, beta subunit)
- Grn (granulin)
- H1f2 (H1.2 linker histone, cluster member)
- H2bc4 (H2B clustered histone 4)
- Hexa (hexosaminidase A)
- Higd2a (HIG1 domain family, member 2A)
- Ifi27 (interferon, alpha-inducible protein 27)
- Igfbp5 (insulin-like growth factor binding protein 5)
- Il6st (interleukin 6 signal transducer)
- Islr (immunoglobulin superfamily containing leucine-rich repeat)
- Itgb5 (integrin beta 5)
- Itm2a (integral membrane protein 2A)
- Itm2b (integral membrane protein 2B)
- Klf3 (Kruppel-like transcription factor 3 (basic))
- Lamb2 (laminin, beta 2)
- Lamp2 (lysosomal-associated membrane protein 2)
- Lims1 (LIM and senescent cell antigen-like domains 1)
- LOC100861722
- Lonp2 (lon peptidase 2, peroxisomal)
- Loxl1 (lysyl oxidase-like 1)
- Map1lc3a (microtubule-associated protein 1 light chain 3 alpha)
- Map1lc3b (microtubule-associated protein 1 light chain 3 beta)
- Mapre3 (microtubule-associated protein, RP/EB family, member 3)
- Nbr1 (NBR1, autophagy cargo receptor)
- Nfe2l1 (nuclear factor, erythroid derived 2,-like 1)
- Npdc1 (neural proliferation, differentiation and control 1)
- Nucb1 (nucleobindin 1)
- Oxct1 (3-oxoacid CoA transferase 1)
- Paip2 (polyadenylate-binding protein-interacting protein 2)
- Pard6a (par-6 family cell polarity regulator alpha)
- Pepd (peptidase D)
- Pitx2 (paired-like homeodomain transcription factor 2)
- Pld3 (phospholipase D family member 3)
- Pnpla2 (patatin-like phospholipase domain containing 2)
- Pnrc1 (proline-rich nuclear receptor coactivator 1)
- Ppp3ca (protein phosphatase 3, catalytic subunit, alpha isoform)
- Pttg1ip (pituitary tumor-transforming 1 interacting protein)
- Pmp22 (peripheral myelin protein 22)
- Rbfox2 (RNA binding protein, fox-1 homolog (C. elegans) 2)
- Rnf103 (ring finger protein 103)
- Rnf13 (ring finger protein 13)
- Zfp36 (zinc finger protein 36)
- Rnh1 (ribonuclease/angiogenin inhibitor 1)
- Rsrp1 (arginine/serine rich protein 1)
- Rtn2 (reticulon 2 (Z-band associated protein))
- Saraf (store-operated calcium entry-associated regulatory factor)
- Sec14l1 (SEC14-like lipid binding 1)
- Serinc3 (serine incorporator 3)
- Sgcb (sarcoglycan, beta (dystrophin-associated glycoprotein))
- Sirt2 (sirtuin 2)
- Six1 (sine oculis-related homeobox 1)
- Snx1 (sorting nexin 1)
- Spsb2 (splA/ryanodine receptor domain and SOCS box containing 2)
- Ssbp2 (single-stranded DNA binding protein 2)
- Stam (signal transducing adaptor molecule (SH3 domain and ITAM motif) 1)
- Stom (stomatin)
- Sumf1 (sulfatase modifying factor 1)
- Tcf12 (transcription factor 12)
- Tgm2 (transglutaminase 2, C polypeptide)
- Tmub2 (transmembrane and ubiquitin-like domain containing 2)
- Tob1 (transducer of ErbB-2.1)
- Tpp1 (tripeptidyl peptidase I)
- Traf3ip2 (TRAF3 interacting protein 2)
- Trafd1 (TRAF type zinc finger domain containing 1)
- Ttc17 (tetratricopeptide repeat domain 17)
- Txndc16 (thioredoxin domain containing 16)
- Washc2 (WASH complex subunit 2)
- Wls (wntless WNT ligand secretion mediator)
- Zfp260 (zinc finger protein 260)
- Zfp358 (zinc finger protein 358)
- Zfp36l1 (zinc finger protein 36, C3H type-like 1)
- Zfp622 (zinc finger protein 622)
- Zhx1 (zinc fingers and homeoboxes 1)
- Zkscan3 (zinc finger with KRAB and SCAN domains 3)

Gene list: MGS315 Murine prim myotube MyoD deficient 12h diff v 0h diff GSE10430
Study: GSE10430
